alvespimycin-6172
Homo sapiens, Harmonizome dataset CMAP Signatures of Differentially Expressed Genes for Small Molecules

Set type: small molecule perturbation
Association: gene-small molecule associations by differential expression of gene following small molecule perturbation
Measurement: gene expression by microarray

Increased expression (96):
ADRA2C, AGRP, ANGPT4, ANGPTL2, APCS, ARSL, ATP7A, BAG3, BCL11B, BICD1, BIN1, CACNB1, CAP2, CAV1, CBFA2T2, CDH11, CLDN11, CRYZ, DNAJA1, DNAJA4, DNAJB1, DNAJB4, DRC4, DSCAM, ELK1,
EML2, EPS8L3, FAM13A, FGF9, FLT4, FUT2, GAMT, GRIA4, HFE, HIF3A, HIPK3, HOXB2, HSP90AA1, HSPA2, HSPA4L, HSPB1, HSPH1, IL36G, IQSEC1, L3MBTL1, LAD1, LMF1, LZTS3, MAP2K7, MASP1,
MFAP3L, MLXIP, MS4A6A, MYH2, NCR3, NIN, NLRP1, OR1G1, OSBPL7, P2RY13, P4HA2, PACS1, PCSK1N, PIK3R4, PLAC4, PPM1E, PRKCH, PRKG2, PTPRN2, PTPRU, REC8, RPS6KA6, SERPINA5, SERPINH1, SLC2A8,
SLC4A4, SNAP23, SORCS3, SPATS2L, SPOCK2, SPTLC2, SV2B, TCF3, TCL1B, TGFBI, TNFRSF9, TRGV5, TRIM2, TRIM3, TRPC1, TSPAN9, TTC38, TYRO3, UBE3A, VPS13B, ZMYND8

Decreased expression (97):
- POLM (DNA polymerase mu)
- TLCD3A (TLC domain containing 3A)
- L2HGDH (L-2-hydroxyglutarate dehydrogenase)
- SPON2 (spondin 2)
- CYP1B1 (cytochrome P450 family 1 subfamily B member 1)
- FKBP14 (FKBP prolyl isomerase 14)
- BAHCC1 (BAH domain and coiled-coil containing 1)
- TRIM58 (tripartite motif containing 58)
- RPL23AP32 (ribosomal protein L23a pseudogene 32)
- SLC39A4 (solute carrier family 39 member 4)
- GNB1L (G protein subunit beta 1 like)
- SURF2 (surfeit 2)
- AP4M1 (adaptor related protein complex 4 subunit mu 1)
- VPS33A (VPS33A core subunit of CORVET and HOPS complexes)
- B4GALT2 (beta-1,4-galactosyltransferase 2)
- C11orf68 (chromosome 11 open reading frame 68)
- BHLHE41 (basic helix-loop-helix family member e41)
- SLC35E3 (solute carrier family 35 member E3)
- SKIC2 (SKI2 subunit of superkiller complex)
- SLC39A14 (solute carrier family 39 member 14)
- TRAPPC14 (trafficking protein particle complex subunit 14)
- RNF121 (ring finger protein 121)
- HAUS6 (HAUS augmin like complex subunit 6)
- ELP5 (elongator acetyltransferase complex subunit 5)
- AXIN1 (axin 1)
- BCORL1 (BCL6 corepressor like 1)
- SLPI (secretory leukocyte peptidase inhibitor)
- LAX1 (lymphocyte transmembrane adaptor 1)
- RHOBTB2 (Rho related BTB domain containing 2)
- TFB2M (transcription factor B2, mitochondrial)
- GIT1 (GIT ArfGAP 1)
- RUSC2 (RUN and SH3 domain containing 2)
- VPS54 (VPS54 subunit of GARP complex)
- CTSV (cathepsin V)
- SLC25A15 (solute carrier family 25 member 15)
- TMBIM1 (transmembrane BAX inhibitor motif containing 1)
- CDR2L (cerebellar degeneration related protein 2 like)
- NSMF (NMDA receptor synaptonuclear signaling and neuronal migration factor)
- METTL1 (methyltransferase 1, tRNA methylguanosine)
- FLCN (folliculin)
- SMYD5 (SMYD family member 5)
- TAOK1 (TAO kinase 1)
- AEN (apoptosis enhancing nuclease)
- UNC13B (unc-13 homolog B)
- SIL1 (SIL1 nucleotide exchange factor)
- CDIPT (CDP-diacylglycerol--inositol 3-phosphatidyltransferase)
- AAR2 (AAR2 splicing factor)
- BPNT2 (3'(2'), 5'-bisphosphate nucleotidase 2)
- CCDC86 (coiled-coil domain containing 86)
- CHML (CHM like Rab escort protein)
- H2BC10 (H2B clustered histone 10)
- POMGNT1 (protein O-linked mannose N-acetylglucosaminyltransferase 1 (beta 1,2-))
- SCAMP4 (secretory carrier membrane protein 4)
- DOLPP1 (dolichyldiphosphatase 1)
- KCTD3 (potassium channel tetramerization domain containing 3)
- FADS2 (fatty acid desaturase 2)
- RFTN1 (raftlin, lipid raft linker 1)
- DNAJC12 (DnaJ heat shock protein family (Hsp40) member C12)
- RRP9 (ribosomal RNA processing 9, U3 small nucleolar RNA binding protein)
- AP1G2 (adaptor related protein complex 1 subunit gamma 2)
- ZNF322P1 (zinc finger protein 322 pseudogene 1)
- ZBED1 (zinc finger BED-type containing 1)
- CENPT (centromere protein T)
- LHFPL6 (LHFPL tetraspan subfamily member 6)
- SLC15A3 (solute carrier family 15 member 3)
- DDN (dendrin)
- GSTCD (glutathione S-transferase C-terminal domain containing)
- LPAR6 (lysophosphatidic acid receptor 6)
- MICOS10P1 (MICOS10 pseudogene 1)
- CTSD (cathepsin D)
- ZNF74 (zinc finger protein 74)
- ANKS1A (ankyrin repeat and sterile alpha motif domain containing 1A)
- SNHG20 (small nucleolar RNA host gene 20)
- FJX1 (four-jointed box kinase 1)
- NCALD (neurocalcin delta)
- ASB13 (ankyrin repeat and SOCS box containing 13)
- NOC4L (nucleolar complex associated 4 homolog)
- TIMM50 (translocase of inner mitochondrial membrane 50)
- LTB (lymphotoxin beta)
- HRAS (HRas proto-oncogene, GTPase)
- DUSP2 (dual specificity phosphatase 2)
- FYCO1 (FYVE and coiled-coil domain autophagy adaptor 1)
- ITGAX (integrin subunit alpha X)
- WDR43 (WD repeat domain 43)
- CHMP7 (charged multivesicular body protein 7)
- SMAD7 (SMAD family member 7)
- FCGR1A (Fc gamma receptor Ia)
- NT5DC3 (5'-nucleotidase domain containing 3)
- FHIP2B (FHF complex subunit HOOK interacting protein 2B)
- HIRA (histone cell cycle regulator)
- SERPINB2 (serpin family B member 2)
- TBC1D17 (TBC1 domain family member 17)
- XRCC3 (X-ray repair cross complementing 3)
- AVEN (apoptosis and caspase activation inhibitor)
- C1orf21 (chromosome 1 open reading frame 21)
- CD101 (CD101 molecule)
- LY6E (lymphocyte antigen 6 family member E)
